# CPC006 SKLU1 6H-bay 11-7821-10.0

Organism: Homo sapiens
Source: Enrichr library LINCS L1000 Chem Pert
Set type: genes differentially expressed after treatment with a drug or compound
Resource: https://clue.io/

Up-regulated or higher (105):
AAK1, ABCA5, ABI2, ADRA1A, AKR1A1, ALDH3A1, AP2S1, APOE, ARHGAP19, ARHGAP22, ARHGAP28, ASB4, ASPN, ASXL2, AZGP1P1, B3GNT1, BCL6, BTBD3, CALCRL, CAPZA2, CCDC15, CCDC81, CCHCR1, CD163, CEP135,
CHD5, CLEC16A, CRTC3, CRY2, CRYGC, DBP, DEFB1, DENR, DICER1, DNAI2, DNMT1, DNTTIP2, DVL1, GAPDH, GNA15, HDC, HEY1, HLTF, HNRNPDL, HOXB8, HSP90B1, IDUA, IGHMBP2, IGKC, IL12A,
IL16, IL17RC, IL27RA, INF2, ITGBL1, KAT7, KAZALD1, KCNK5, KCNMA1, KCNQ2, KHDRBS3, KIF18A, KIF22, KRT4, KRT5, LMAN2L, LMBR1L, LOC440434, LOC440792, LRRC14, MAPRE3, MARS1, MVB12B, NASP, NR0B1,
NR0B2, NRG1, OGT, ORC1, PAIP1, PAX4, PLCE1, PNMA2, PRNP, PROM1, PSMF1, PTK2B, PTMA, QKI, REEP5, STK39, STX1A, TADA3, TAF4, TANK, TBC1D1, TM2D3, UCP3, VPS26C, WASHC3,
XK, XPNPEP2, XYLB, ZKSCAN5, ZNF329

Down-regulated or lower (57):
AKAP8, ANO10, APH1A, ARHGEF17, ART3, ASMT, ATF7IP, ATP6V1D, ATXN2L, ATXN7L1, BEX4, BLMH, C11orf71, CA5BP1, CASKIN2, CCDC59, CD1E, CD33, CDKN2A, CLDN18, COL1A1, COPB2, CRYZ, CTRB2, CYP4F11,
DHX29, DLK2, DTNA, DUSP4, DYNLL1, EAPP, ETHE1, FBXW4P1, FDPS, FGA, FXYD6, GABRA4, GP2, GPATCH8, GZMK, HBB, HNRNPL, ISYNA1, LRP10, NR1H2, NUP93, PPP1R17, PRCP, PRKACA, RTN2,
SFN, SPR, STK25, TNFRSF4, ZPBP, ZSCAN12, ZYX
